# CPC008 HCC515 6H-vu0418946-2-10.0

Organism: Homo sapiens
Source: Enrichr library LINCS L1000 Chem Pert
Set type: genes differentially expressed after treatment with a drug or compound
Resource: https://clue.io/

Up-regulated or higher (147):
AASS, ABCA4, ABCC6, ABCF2, ACVR1, ADCY2, ADH5, AKR1B1, AKT1, ANXA4, AP3D1, AP3S2, APC2, APOF, APOO, AQP1, ARHGAP19, ARHGAP22, ARHGAP35, ARHGEF3, ARL6IP1, ASIC2, ASPH, ASS1, ATP11A,
ATP1A1, ATP2B1, ATP2B3, ATXN10, ATXN2L, BBIP1, BCLAF1, BIRC2, BRAP, BRD4, BTBD7, BTD, C11orf71, C19orf53, CCDC106, CCDC144A, CCR9, CD300A, CD44, CDC25B, CDC40, CDH3, CDK10, CDKN2D, CEP57,
CEP76, CEP83, CETN1, CFLAR, CHD7, CHD8, CKB, CLEC4M, CLN8, COLGALT2, CPD, CRYGB, CRYGC, CYLD, CYP3A43, CYP4A11, DDB2, DHPS, DHRS7, ECEL1, ECH1, EIF3M, EIF4E, EIF4E2, EN1,
EPM2A, ERAL1, EXOSC9, EZH2, FAIM, FBXL12, FLJ42627, FOXC2, FOXG1, FZD1, GADD45B, GHR, GPATCH1, GRN, GTF2H3, GTF3C2, H2BC8, HERC6, HLA-DRA, HNF4G, HNRNPA3, HNRNPAB, HOMER2, IFT81, JPT2,
KCNJ3, KIF2C, KLHL21, LAP3, LHX1, LIMS1, LOC400084, MAPKBP1, MAPRE3, MBD3, MCM3, MPC2, MVB12B, NKAPD1, NOS3, NOSIP, PAX4, PLCE1, PLS1, POLR1HASP, PPIL2, PPP1CA, PRCP, PRPF18, PSMB8,
RAD51C, RC3H2, RHOV, S100A13, SIRT3, SLC27A3, STIMATE, TAF4, TAFAZZIN, TANK, TCP11L1, TLCD3A, TPI1, TRIM13, UGT8, USP15, UTP14A, ZC3H7B, ZNF839, ZP2, ZZEF1, ZZZ3

Down-regulated or lower (67):
- AURKA (aurora kinase A)
- CASKIN2 (CASK interacting protein 2)
- CCND2 (cyclin D2)
- EPRS1 (glutamyl-prolyl-tRNA synthetase 1)
- L1CAM (L1 cell adhesion molecule)
- CAPN6 (calpain 6)
- ZSCAN2 (zinc finger and SCAN domain containing 2)
- AOX1 (aldehyde oxidase 1)
- RECK (reversion inducing cysteine rich protein with kazal motifs)
- ANKRD12 (ankyrin repeat domain 12)
- AP1M2 (adaptor related protein complex 1 subunit mu 2)
- C6orf62 (chromosome 6 open reading frame 62)
- RRN3 (RNA polymerase I transcription factor RRN3)
- ZSCAN18 (zinc finger and SCAN domain containing 18)
- CHKA (choline kinase alpha)
- XBP1 (X-box binding protein 1)
- PVR (PVR cell adhesion molecule)
- MELK (maternal embryonic leucine zipper kinase)
- FKBP4 (FKBP prolyl isomerase 4)
- WDR26 (WD repeat domain 26)
- COX7B (cytochrome c oxidase subunit 7B)
- LHCGR (luteinizing hormone/choriogonadotropin receptor)
- GAL (galanin and GMAP prepropeptide)
- ITIH4 (inter-alpha-trypsin inhibitor heavy chain 4)
- ATP9A (ATPase phospholipid transporting 9A)
- ATP6V0E1 (ATPase H+ transporting V0 subunit e1)
- BIN3-IT1 (BIN3 intronic transcript 1)
- ZSWIM1 (zinc finger SWIM-type containing 1)
- AFF1 (ALF transcription elongation factor 1)
- CLN3 (CLN3 lysosomal/endosomal transmembrane protein, battenin)
- SEC61A2 (SEC61 translocon subunit alpha 2)
- SATB1 (SATB homeobox 1)
- ACO2 (aconitase 2)
- HLA-DRA (major histocompatibility complex, class II, DR alpha)
- CHIC2 (cysteine rich hydrophobic domain 2)
- RPAP1 (RNA polymerase II associated protein 1)
- ADAMTS2 (ADAM metallopeptidase with thrombospondin type 1 motif 2)
- CLINT1 (clathrin interactor 1)
- ZWILCH (zwilch kinetochore protein)
- ATP5MJ (ATP synthase membrane subunit j)
- KEAP1 (kelch like ECH associated protein 1)
- CPNE6 (copine 6)
- EP300 (EP300 lysine acetyltransferase)
- ATP6V0A2 (ATPase H+ transporting V0 subunit a2)
- ACOT7 (acyl-CoA thioesterase 7)
- H3C11 (H3 clustered histone 11)
- AMOT (angiomotin)
- COX7A2 (cytochrome c oxidase subunit 7A2)
- CDC14B (cell division cycle 14B)
- ZSCAN5A (zinc finger and SCAN domain containing 5A)
- IL1R1 (interleukin 1 receptor type 1)
- COMT (catechol-O-methyltransferase)
- CIB2 (calcium and integrin binding family member 2)
- AJAP1 (adherens junctions associated protein 1)
- APMAP (adipocyte plasma membrane associated protein)
- ATF7IP (activating transcription factor 7 interacting protein)
- CD81 (CD81 molecule)
- PTPRC (protein tyrosine phosphatase receptor type C)
- CNOT4 (CCR4-NOT transcription complex subunit 4)
- ODR4 (odr-4 GPCR localization factor homolog)
- CRB1 (crumbs cell polarity complex component 1)
- EID1 (EP300 interacting inhibitor of differentiation 1)
- DUSP1 (dual specificity phosphatase 1)
- CAMSAP2 (calmodulin regulated spectrin associated protein family member 2)
- P4HA2 (prolyl 4-hydroxylase subunit alpha 2)
- ANAPC5 (anaphase promoting complex subunit 5)
- ENPP1 (ectonucleotide pyrophosphatase/phosphodiesterase 1)
